Organism: Rattus norvegicus
Source: Enrichr library TG GATES 2020
Set type: genes differentially expressed in rat or human cells and tissues after a compound
Resource: https://toxico.nibiohn.go.jp/english/

Genes (49):
- Gsta3 (glutathione S-transferase alpha 3)
- Clic2 (CLIC family member 2)
- Vcl (vinculin)
- Bcl2l11 (Bcl2-like 11)
- Wtap (WT1 associated protein)
- Map3k12 (mitogen activated protein kinase kinase kinase 12)
- Btg2 (BTG anti-proliferation factor 2)
- Dyrk2 (dual specificity tyrosine phosphorylation regulated kinase 2)
- Psmg3 (proteasome assembly chaperone 3)
- LOC102549942
- Zeb2 (zinc finger E-box binding homeobox 2)
- Slc3a1 (solute carrier family 3 member 1)
- Mcpt1 (mast cell protease 1)
- Dhx36 (DEAH-box helicase 36)
- Adgrv1 (adhesion G protein-coupled receptor V1)
- Id2 (inhibitor of DNA binding 2)
- Itgav (integrin subunit alpha V)
- Csrp2 (cysteine and glycine-rich protein 2)
- Srpk2 (SRSF protein kinase 2)
- Ubd (ubiquitin like modifier D)
- Fntb (farnesyltransferase, CAAX box, subunit beta)
- Klhdc7a (kelch domain containing 7A)
- Twnk (twinkle mtDNA helicase)
- Peli2 (pellino E3 ubiquitin protein ligase family member 2)
- St6galnac4 (ST6 N-acetylgalactosaminide alpha-2,6-sialyltransferase 4)
- Dedd (death effector domain-containing)
- Tsc22d2 (TSC22 domain family, member 2)
- Casp4 (caspase 4)
- Ugt2b34l1 (UDP glucuronosyltransferase 2 family, polypeptide B34 like 1)
- Pdpk1 (3-phosphoinositide dependent protein kinase-1)
- Comp (cartilage oligomeric matrix protein)
- Krt19 (keratin 19)
- Tspyl4 (TSPY-like 4)
- Ggact (gamma-glutamylamine cyclotransferase)
- Lpin1 (lipin 1)
- Pter (phosphotriesterase related)
- LOC100910237 (uncharacterized LOC100910237)
- Ythdf2 (YTH N6-methyladenosine RNA binding protein F2)
- Enc1 (ectodermal-neural cortex 1)
- Fbxo33 (F-box protein 33)
- App (amyloid beta precursor protein)
- Raph1 (Ras association (RalGDS/AF-6) and pleckstrin homology domains 1)
- Tifa (TRAF-interacting protein with forkhead-associated domain)
- Crot (carnitine O-octanoyltransferase)
- Esrrg (estrogen-related receptor gamma)
- Gnb1 (G protein subunit beta 1)
- Pptc7 (protein phosphatase targeting COQ7)
- Ppl (periplakin)
- Ugt2b1 (UDP glucuronosyltransferase 2 family, polypeptide B1)

Gene set: 28d CHL
